Set: Capivasertib_LS 180
Species: Homo sapiens
Database: Harmonizome dataset Tahoe Therapeutics Tahoe 100M Perturbation Atlas
Description: Capivasertib perturbation in LS 180 cell line (Tahoe Therapeutics)
Set type: drug perturbation
Association: gene-drug perturbation associations by differential expression of gene following drug perturbation
Measurement: gene expression by RNA-seq

Increased expression (100):
- HSP90B1 (heat shock protein 90 beta family member 1)
- HSPA5 (heat shock protein family A (Hsp70) member 5)
- GFPT1 (glutamine--fructose-6-phosphate transaminase 1)
- FTL (ferritin light chain)
- P4HB (prolyl 4-hydroxylase subunit beta)
- TMSB10 (thymosin beta 10)
- GOLGA4 (golgin A4)
- MYO1E (myosin IE)
- NEBL (nebulette)
- NDRG1 (N-myc downstream regulated 1)
- TXNIP (thioredoxin interacting protein)
- HSPA8 (heat shock protein family A (Hsp70) member 8)
- MBNL2 (muscleblind like splicing regulator 2)
- FAM13A (family with sequence similarity 13 member A)
- HERPUD1 (homocysteine inducible ER protein with ubiquitin like domain 1)
- CALR (calreticulin)
- PDIA3 (protein disulfide isomerase family A member 3)
- ATP2B1 (ATPase plasma membrane Ca2+ transporting 1)
- GRB10 (growth factor receptor bound protein 10)
- RNF145 (ring finger protein 145)
- ANKRD11 (ankyrin repeat domain 11)
- NUPR1 (nuclear protein 1, transcriptional regulator)
- SEC31A (SEC31 homolog A, COPII component)
- PDIA4 (protein disulfide isomerase family A member 4)
- TNFRSF10B (TNF receptor superfamily member 10b)
- CEMIP2 (cell migration inducing hyaluronidase 2)
- ANKRD17 (ankyrin repeat domain 17)
- UBE2H (ubiquitin conjugating enzyme E2 H)
- SEL1L (SEL1L adaptor subunit of SYVN1 ubiquitin ligase)
- LMO7 (LIM domain 7)
- HDLBP (high density lipoprotein binding protein)
- EPS8 (EGFR pathway substrate 8, signaling adaptor)
- ERO1A (endoplasmic reticulum oxidoreductase 1 alpha)
- TGFBR2 (transforming growth factor beta receptor 2)
- SLC7A11 (solute carrier family 7 member 11)
- LOC112694756 (uncharaterized LOC112694756)
- DNAJC3 (DnaJ heat shock protein family (Hsp40) member C3)
- CANX (calnexin)
- HM13 (histocompatibility minor 13)
- FHIP1A (FHF complex subunit HOOK interacting protein 1A)
- RBPJ (recombination signal binding protein for immunoglobulin kappa J region)
- ZFAND3 (zinc finger AN1-type containing 3)
- TAF15 (TATA-box binding protein associated factor 15)
- EIF1 (eukaryotic translation initiation factor 1)
- RAB6A (RAB6A, member RAS oncogene family)
- EREG (epiregulin)
- GDF15 (growth differentiation factor 15)
- UBC (ubiquitin C)
- AFF1 (ALF transcription elongation factor 1)
- P4HA1 (prolyl 4-hydroxylase subunit alpha 1)
- KTN1 (kinectin 1)
- ERRFI1 (ERBB receptor feedback inhibitor 1)
- ERN1 (endoplasmic reticulum to nucleus signaling 1)
- ESRP1 (epithelial splicing regulatory protein 1)
- COPB1 (coat protein complex I subunit beta 1)
- IARS1 (isoleucyl-tRNA synthetase 1)
- WAC (WW domain containing adaptor with coiled-coil)
- KDM2A (lysine demethylase 2A)
- DNM2 (dynamin 2)
- MINDY2 (MINDY lysine 48 deubiquitinase 2)
- EXT1 (exostosin glycosyltransferase 1)
- KDM6A (lysine demethylase 6A)
- COPA (coat protein complex I subunit alpha)
- TNFRSF21 (TNF receptor superfamily member 21)
- ADAM17 (ADAM metallopeptidase domain 17)
- PDZD8 (PDZ domain containing 8)
- DSCAM (DS cell adhesion molecule)
- GAREM1 (GRB2 associated regulator of MAPK1 subtype 1)
- USP3 (ubiquitin specific peptidase 3)
- SEC24D (SEC24 homolog D, COPII component)
- ARIH1 (ariadne RBR E3 ubiquitin protein ligase 1)
- OGA (O-GlcNAcase)
- PSAT1 (phosphoserine aminotransferase 1)
- FTH1 (ferritin heavy chain 1)
- IBTK (inhibitor of Bruton tyrosine kinase)
- CLINT1 (clathrin interactor 1)
- PRRC1 (proline rich coiled-coil 1)
- MARS1 (methionyl-tRNA synthetase 1)
- SEC24A (SEC24 homolog A, COPII component)
- RPL31 (ribosomal protein L31)
- SPRED2 (sprouty related EVH1 domain containing 2)
- TPD52 (tumor protein D52)
- TES (testin LIM domain protein)
- PPP1R15A (protein phosphatase 1 regulatory subunit 15A)
- EEF2 (eukaryotic translation elongation factor 2)
- STAT3 (signal transducer and activator of transcription 3)
- FNDC3B (fibronectin type III domain containing 3B)
- SRRM2 (serine/arginine repetitive matrix 2)
- TMEM41B (transmembrane protein 41B)
- TMTC2 (transmembrane O-mannosyltransferase targeting cadherins 2)
- MARK3 (microtubule affinity regulating kinase 3)
- PREPL (prolyl endopeptidase like)
- ASNS (asparagine synthetase (glutamine-hydrolyzing))
- FNDC3A (fibronectin type III domain containing 3A)
- LGR4 (leucine rich repeat containing G protein-coupled receptor 4)
- RBM5 (RNA binding motif protein 5)
- HYOU1 (hypoxia up-regulated 1)
- KLF5 (KLF transcription factor 5)
- ZC3HAV1 (zinc finger CCCH-type containing, antiviral 1)
- ATXN1 (ataxin 1)

Decreased expression (100):
- NPSR1 (neuropeptide S receptor 1)
- ATP1B1 (ATPase Na+/K+ transporting subunit beta 1)
- NALF1 (NALCN channel auxiliary factor 1)
- GRIN2B (glutamate ionotropic receptor NMDA type subunit 2B)
- CEMIP (cell migration inducing hyaluronidase 1)
- FLNB (filamin B)
- ITGA6 (integrin subunit alpha 6)
- HSP90AA1 (heat shock protein 90 alpha family class A member 1)
- CD55 (CD55 molecule (Cromer blood group))
- RPS12 (ribosomal protein S12)
- TPT1 (tumor protein, translationally-controlled 1)
- ALCAM (activated leukocyte cell adhesion molecule)
- FAT1 (FAT atypical cadherin 1)
- LAMA4 (laminin subunit alpha 4)
- RPS6 (ribosomal protein S6)
- RNF217 (ring finger protein 217)
- GREB1L (GREB1 like retinoic acid receptor coactivator)
- ACTG1 (actin gamma 1)
- RPLP2 (ribosomal protein lateral stalk subunit P2)
- HNRNPA2B1 (heterogeneous nuclear ribonucleoprotein A2/B1)
- SLC35F3 (solute carrier family 35 member F3)
- SLCO1B3 (solute carrier organic anion transporter family member 1B3)
- ANXA2 (annexin A2)
- ASPH (aspartate beta-hydroxylase)
- RPS8 (ribosomal protein S8)
- KRT18 (keratin 18)
- ACTN4 (actinin alpha 4)
- RPS3 (ribosomal protein S3)
- RPL37A (ribosomal protein L37a)
- IMMP2L (inner mitochondrial membrane peptidase subunit 2)
- ANTXR2 (ANTXR cell adhesion molecule 2)
- PDE4D (phosphodiesterase 4D)
- PTPRK (protein tyrosine phosphatase receptor type K)
- EHBP1 (EH domain binding protein 1)
- CEACAM5 (CEA cell adhesion molecule 5)
- PSD3 (pleckstrin and Sec7 domain containing 3)
- CALB1 (calbindin 1)
- POTEF (POTE ankyrin domain family member F)
- MAML3 (mastermind like transcriptional coactivator 3)
- RPS23 (ribosomal protein S23)
- GPHN (gephyrin)
- RPS27A (ribosomal protein S27a)
- RPL9 (ribosomal protein L9)
- MAML2 (mastermind like transcriptional coactivator 2)
- RPL26 (ribosomal protein L26)
- BCAT1 (branched chain amino acid transaminase 1)
- DIAPH2 (diaphanous related formin 2)
- RAD51B (RAD51 paralog B)
- GMDS (GDP-mannose 4,6-dehydratase)
- RPL12 (ribosomal protein L12)
- LOC102724023 (glutamine amidotransferase class 1 domain containing 3B)
- FUT8 (fucosyltransferase 8)
- EZR (ezrin)
- SLC2A1 (solute carrier family 2 member 1)
- PITPNC1 (phosphatidylinositol transfer protein cytoplasmic 1)
- ONECUT3 (one cut homeobox 3)
- RPS29 (ribosomal protein S29)
- CCND1 (cyclin D1)
- DENND1A (DENN domain containing 1A)
- RPL36 (ribosomal protein L36)
- SLCO1B3-SLCO1B7 (SLCO1B3-SLCO1B7 readthrough)
- S100A10 (S100 calcium binding protein A10)
- RPL28 (ribosomal protein L28)
- FHIT (fragile histidine triad diadenosine triphosphatase)
- SH3D19 (SH3 domain containing 19)
- HNRNPU (heterogeneous nuclear ribonucleoprotein U)
- RPS19 (ribosomal protein S19)
- LSAMP (limbic system associated membrane protein)
- KDM4C (lysine demethylase 4C)
- GBE1 (1,4-alpha-glucan branching enzyme 1)
- RPS24 (ribosomal protein S24)
- TUBB4B (tubulin beta 4B class IVb)
- GPRC5A (G protein-coupled receptor class C group 5 member A)
- MYOF (myoferlin)
- MECOM (MDS1 and EVI1 complex locus)
- RIN2 (Ras and Rab interactor 2)
- LRBA (LPS responsive beige-like anchor protein)
- S100A6 (S100 calcium binding protein A6)
- GAPDH (glyceraldehyde-3-phosphate dehydrogenase)
- FERMT1 (FERM domain containing kindlin 1)
- SYNE2 (spectrin repeat containing nuclear envelope protein 2)
- PRDX1 (peroxiredoxin 1)
- SOX9 (SRY-box transcription factor 9)
- SCD (stearoyl-CoA desaturase)
- PATJ (PATJ crumbs cell polarity complex component)
- RPS11 (ribosomal protein S11)
- EIF4G2 (eukaryotic translation initiation factor 4 gamma 2)
- DCBLD2 (discoidin, CUB and LCCL domain containing 2)
- PERP (p53 apoptosis effector related to PMP22)
- EMP1 (epithelial membrane protein 1)
- NRXN3 (neurexin 3)
- RPL37 (ribosomal protein L37)
- ASAP2 (ArfGAP with SH3 domain, ankyrin repeat and PH domain 2)
- RABGAP1L (RAB GTPase activating protein 1 like)
- PHLDA1 (pleckstrin homology like domain family A member 1)
- ARHGAP32 (Rho GTPase activating protein 32)
- IGF1R (insulin like growth factor 1 receptor)
- NAP1L1 (nucleosome assembly protein 1 like 1)
- KRT19 (keratin 19)
- PTPRB (protein tyrosine phosphatase receptor type B)
